CRCGN009_HEPG2_24H:G21
Homo sapiens, Harmonizome dataset Carcinogenome Chemical Perturbation Carcinogenicity Signatures

diethyl 2-[(dimethoxyphosphoryl)sulfanyl]succinate 5.06 um perturbation at 24 h in HEPG2 (Carcinogenome)

Set type: small molecule perturbation
Association: gene-small molecule perturbation associations by differential expression of gene following small molecule perturbation
Measurement: gene expression by L1000 assay

Increased expression (31):
UBQLN2, DYNLT3, RPP38, ABCC5, NOTCH1, DIPK1A, ST3GAL5, RRS1, INPP4B, MAP7, HOXA10, GSTZ1, LYN, PRR15L, IKZF1, PFKL, SOCS2, SNX7, KCNK1, RTN2, CHEK2, TRIM13, TUBB4A, INTS8, GPER1,
AP2M1, GATD3, TULP4, MTPAP, FGGY, UPF2

Decreased expression (24):
GOLT1B, IARS2, CNDP2, ST6GALNAC2, CASP7, LSM5, KDM3A, PKIG, CSK, GNAS, CCNB2, LDHD, RECQL, RFC2, FBXL12, TP53RK, CMAS, AVL9, ESYT1, CLTB, SLC7A5, EGF, PLA1A, TWF2
